Organism: Homo sapiens
Source: Enrichr library LINCS L1000 Chem Pert Consensus Sigs
Set type: genes differentially expressed after treatment with a drug or compound
Resource: https://maayanlab.cloud/sigcom-lincs/#/Download

Up-regulated or higher (249):
ABHD2, ABL1, ACACB, ACADVL, ACSL1, ADM, AFF1, AKAP12, AKAP8, ANGPTL4, ANK2, ANPEP, AQP3, AQP9, AZGP1, BARD1, BAZ1B, BBX, BCS1L, BEX1, BLM, BMP4, BRCA1, BRD2, CANT1,
CARMIL1, CCNF, CCP110, CCR1, CDC25A, CDK2AP1, CENPE, CENPU, CERS6, CHN1, CIT, CLIC4, COBL, CPE, CRABP2, CRH, CRYBG1, CRYL1, CSAD, CSRP1, CTBP2, CTPS1, CXCL1, CXCL14, CXCL2,
CXCL3, CXCL6, DACH1, DBF4, DCLK1, DDX21, DEFA5, DEGS1, DNAJB1, DPEP1, DTL, DUT, EGLN3, ESRRG, FABP5, FABP6, FANCI, FBP1, FBXO21, FCGR3B, FEN1, FGFR2, FGL2, FHL1, FKBP11,
FKBP5, FNDC3B, FXYD2, FXYD6, GAL, GALNT6, GAREM1, GATM, GINS1, GINS2, GNAQ, GREM1, GUCY1A1, HELLS, HILPDA, HIP1R, HMGB1, HNRNPA2B1, HOMER2, HOXC10, IDH2, IGFBP5, INTS6, IPO13, ISL1,
ISOC1, KCNJ16, KCTD12, KCTD3, KIF23, KIF5B, KMO, KNTC1, KPNB1, KRT23, LCMT2, LGALS3BP, LSP1, LYZ, MAF, MAFB, MAN1C1, MANSC1, MARCKS, MCM10, MCM7, MCOLN1, MGLL, MICALL1, MMP12,
MSMB, MTF2, MXRA7, MYBL1, MYCBP2, NAA15, NCAM1, NDE1, NDRG2, NEMP1, NETO2, NGRN, NOP56, NR2F2, NRN1, NUCKS1, OAS3, PALB2, PAN2, PBLD, PCNA, PDE10A, PDE4A, PDZK1IP1, PER2,
PHLDA1, PIAS1, PIN1, PITPNA, PLA2G12A, PLIN2, PLN, PLOD2, POLE, PPP1R1A, PRC1, PROM1, PRUNE2, PTPRN2, RABEP2, RACGAP1, RASSF4, RBL2, RBM26, RBM34, REG1A, REG3A, RETREG1, RFC2, RFC5,
RFWD3, RGS5, RNF128, RNF167, RNF43, RNFT2, RPS4Y1, RPS6KA5, RUFY3, S100A8, SACS, SAMSN1, SCAF11, SDC4, SEC62, SERPING1, SETBP1, SETD6, SFRP1, SHOC2, SIX2, SLC16A1, SLC22A4, SLC2A5, SLC31A2,
SLC37A4, SLC38A1, SLC3A1, SLC6A8, SMAD1, SMARCC2, SNTB2, SORBS1, SOX11, SPARC, SPCS3, SPINK1, SPOCK1, SPP1, STK10, SUPV3L1, SYCP2, SYT1, TCN1, TLE4, TLR4, TM9SF3, TMEM176A, TMEM176B, TMEM45A,
TMPO, TMT1A, TMX4, TRIM2, TRIM9, TSC22D2, TSPAN12, TSPAN5, TSPYL5, TTI1, TXLNA, UGT8, VEGFA, VPS37B, WASHC4, WSB2, ZBTB20, ZBTB38, ZKSCAN1, ZNF148, ZNF512B, ZNF652, ZNF91, ZWILCH

Down-regulated or lower (246):
SRPX, DLD, SOX17, AP2B1, SELL, RAB31, CD9, GATA6, MYL2, EGR3, ACTA1, ITGA3, ADK, PAPSS2, ANXA1, TGIF1, ASNS, IFITM1, TMEM100, PSMB2, LTA4H, C4BPA, FBXO2, S100A14, PGD,
SPINT2, CDC50A, JAK1, AKR1C3, SPRY1, ADGRG2, RGS10, PERP, PRDX6, MICB, ECM1, TNNC1, SCEL, TPST2, SIAH2, RRAS2, AAMDC, CRIP1, DSG2, WFDC2, CEMIP, CCK, AHI1, COL11A1, CDH1,
SCGB2A1, ELOVL5, ODC1, CES1, REEP5, SLC39A6, EMP1, SIK1, BST2, PLPP2, CALCOCO2, INSIG1, FMO2, KRT18, LBH, ID3, MLPH, FZD6, POLR2I, RPS5, SLC7A5, MOSPD1, HDAC9, SERPINB9, MT1HL1,
ADGRF5, KRT7, NPC2, SFTPC, TSPAN3, BTG3, SULF1, MYH10, HSPA1A, TMEM164, SLPI, MT1H, FXYD5, ME1, SLC1A1, AGR2, TSC22D1, COL6A3, CLIC3, AKR1C1, SFTPB, RND3, CDKN1A, PXDN, LGALS1,
RBP4, MDFIC, SFTPD, DKK1, TACSTD2, C3, MT1X, SERPINA1, NEDD9, SLC67A1, TCIM, SOD1, EGR2, MYBPC1, LRRN3, PLAT, MALL, LAMC2, S100A12, CLDN5, IRS1, SFTPA2, TOX, DSP, PAPPA,
MT1E, SGCE, MAGEA6, RAB4A, EXT1, SCNN1A, HPGD, F2RL1, HACD1, KIFAP3, GULP1, TPD52L1, GSTM3, CRISPLD2, TALDO1, RPIA, PTPRM, TKT, GABRP, SLIT2, NQO1, MAMLD1, IL21R, CNOT8, FOLR1,
GPA33, KRT8, VEGFC, DUSP5, FEZ1, NKX2-1, CSTB, CD59, MN1, MT2A, TFPI, MB, ACTR10, RHOF, IER3, ATP6V0E1, GJA1, PODXL, ID1, KRT14, MEST, THBS2, MRPS16, PREPL, CHI3L1,
RELB, ENPP1, TTN, BLVRB, LTBP2, METRN, NR3C1, FCHO1, TAF10, SLC34A2, PIEZO2, LAPTM4B, MNAT1, PSMA1, SQSTM1, NOTCH2, MICAL2, CTSD, CLTB, CCN3, CD40, PTGIS, CCN2, SPON1, KDELR3,
POSTN, TNNT1, DUSP2, CD69, PLPP1, CLEC2D, TIMM9, PCSK1N, LAMB3, SFRP4, ANXA2, AKR1C2, SMARCD3, TPBG, GPC3, TBCB, E2F5, G6PD, KRT19, FGG, ATP6V1D, ANXA3, CYP4B1, COL1A2, SKAP2,
ETHE1, CCN1, LUM, ANOS1, CTSE, PSMD2, DOK5, GPRC5A, HSD17B11, CKM, MT1G, JUNB, PSMD10, MYOF, CD55, CHAC1, PLAU, COL4A3, LPIN1, CD177, KRT5

Set: Pentylenetetrazol
